Organism: Homo sapiens
Source: Enrichr library RNAseq Automatic GEO Signatures Human
Set type: genes differentially expressed between conditions of a GEO RNA-seq study

Up-regulated or higher (250):
GMPPB, SUCO, ANXA1, UBE4A, SCD, ZSWIM8, HDAC9, HSPA9, ARF4, NAMPT, COPA, SRP54, ARL5B, RAB39B, CEBPG, GOLT1B, KLF6, DERL1, MARS1, ALDH1L2, MAFF, LZTFL1, SRXN1, HK2, EDA2R,
SMCR8, FAM114A1, CLDN15, SLC35E1, SELENOK, JMY, RCN1, TPD52L2, PSAT1, ZNF587, FICD, USP36, ANKZF1, ERCC5, TSPYL2, GOLGA2, SEC23B, DNAJB11, YIPF5, GZF1, ARCN1, EIF4B, ATG13, GFPT1, IRF1,
ELP2, SYVN1, ASNS, YIPF4, CLK1, WARS1, NPIPA1, RRP12, MIDEAS, RCAN1, XBP1, MAP1LC3B, PMM2, CRELD2, SEL1L, EGR1, APOL2, CBLB, GPAT3, SAMD4A, MTHFD2, KLF4, RANBP2, DDR2, AKAP17A,
FTH1, SLC7A11, OPTN, PRUNE2, BOD1L1, CCNL1, GOLGA4, MBNL2, ARHGEF2, ZNF791, GTPBP2, GOSR1, CLCN6, MFSD2A, STX5, ZKSCAN1, NFKB2, TRIM52, TMEM41B, SERP1, SARS1, CREBRF, PPP1R15A, EPB41, DNAJB9,
GATAD1, HYOU1, MAP1B, DDX18, WDR19, PILRB, CDK13, SQSTM1, HSPA5, MSTO2P, TNFRSF10B, DNAJC3, MSTO1, SERPINB8, FOS, KDELR2, FTL, POFUT2, GOLGA3, SESN2, SLC1A4, CWC25, NPRL2, OSBP, TRIB3,
ATP8B2, SEC24D, ARMCX3, SPTY2D1, YKT6, RBM39, SGTB, GCC1, SLC38A2, SLU7, TXNRD1, EIF2AK3, UTP25, NDEL1, UFM1, KDM6B, BLZF1, OSBPL2, NAMPTP1, ARFGAP1, WIPI1, CYLD, ZFAND2A, FKBP11, BET1L,
TULP3, TMEM39A, MXD1, TRIM16, HDLBP, LRIF1, SEC31A, PNRC1, FNBP4, ZNF331, ICAM1, HM13, ERLEC1, EBF2, SMIM14, CEP95, LINC02693, IFT20, LARP6, RELB, MDM2, GOLGB1, TNFAIP3, BTG1, CEBPB,
ZBTB21, GARS1, EPRS1, MCFD2, PDIA4, HSP90B1, CD24, CREB3, EIF1, CDK2AP2, POLR3D, SYNE1, GOLGA5, ARFGEF2, SOD2, SLC30A7, HERPUD1, FBXO32, SELENOS, FRY, HMOX1, DHDDS, TFB2M, SEPHS2, TBC1D23,
AARS1, KHDC4, GCLM, PGD, TBL2, CD44, LYSMD3, SRPRA, STAT2, COPG1, IARS1, TMED2, XPOT, MAFG, RNMT, TRIM16L, ALDH3A2, RNF145, TGIF1, ATF3, CREB5, ACBD3, HSPA13, CDK20, PGM3,
SLC38A1, ARFIP2, PRNP, ZNF841, ANKRD10, GORASP2, SEC24A, ATF4, NEBL, CARS1, N4BP2, CYB5D1, LENG8, NAT9, ATF6, ZNF550, JMJD6, PDXDC1, KLHDC10, SLC3A2, PLPP5, TRIM5, DDIT3, SLC7A1, RAD9A

Down-regulated or lower (250):
ABAT, ABHD17C, ACTB, ADCYAP1R1, AHCYL2, AIF1L, ANLN, APCDD1, ARHGAP29, ARHGEF26, ASF1B, ATAD2, ATP1B2, ATP5MC3, BAALC, BIRC5, BUB1, BUB1B, C18orf54, CA12, CA14, CACNG8, CALB1, CALM3, CBX5,
CCDC34, CCDC80, CCN4, CCNA2, CCNB1, CCNB2, CCND2, CDC20, CDC7, CDCA2, CDCA7, CDH6, CDK2, CDK2AP1, CDK6, CDKN2C, CEMIP, CEMIP2, CENPO, CHAF1B, CHST11, CKAP2, CLSPN, COL5A2, COLGALT2,
COTL1, CPNE2, CPNE5, CRISPLD1, CSPG5, CTPS1, DCLK2, DDAH1, DECR1, DHFR, DHRS13, DIPK2A, DKK3, DNMT1, DTL, DUSP6, E2F1, EFNB2, EFR3B, ELOVL2, EML4, ENDOD1, EPHA2, EPHB2, EPHB3,
ERMP1, EXO1, EXTL3, EYA2, FAM111B, FANCD2, FANCI, FLOT2, FLRT3, FOXM1, FOXRED2, FRAS1, FREM2, FST, GABBR2, GAPDH, GAREM2, GDF11, GINS1, GINS2, GJA1, GLUL, GPR155, GPR158, GRIK3,
GSS, HACD3, HELLS, HIP1, HMGN2, HSPA8, IDH2, IGF2BP3, ILDR2, KCNA2, KCNJ10, KCNJ16, KIF20A, KIF4A, KIRREL1, KLHDC8A, KNL1, LAMA2, LMNB1, LRP4, LYPD6, MCM10, MCM2, MCM3, MCM4,
MCM6, MCM8, MEGF10, MGAT5, MIR9-1HG, MKI67, MLLT11, MT3, MTHFD1, MYBL1, MYBL2, MYH10, NAXE, NCAPD2, NCAPD3, NCAPG, NCAPG2, NDP, NETO2, NLGN3, NMB, NOS2, NPNT, OAS3, PARP1,
PBK, PBX1, PCDH17, PCDH9, PCNA, PDGFA, PDGFC, PEA15, PFKM, PHF19, PHYH, PIK3R3, PIMREG, PKDCC, PLXNA4, PMP2, PODXL, PODXL2, POLA2, PPP1R1B, PRC1, PREX1, PTPRG, PTPRZ1, RAB31,
RAB34, RACGAP1, RANBP3L, RASSF2, RBL1, RNASEH2A, RPA1, RPH3A, RRM1, RRM2, RTN1, RTTN, S100A16, S100B, SCARA3, SEMA3A, SEMA5A, SERBP1, SEZ6L, SH2B3, SHMT1, SKP2, SLC1A1, SLC1A3, SLC25A5,
SLC38A3, SLC43A3, SLC4A4, SLC6A1, SLC6A11, SLCO2A1, SLITRK1, SNRK, SOCS6, SORL1, SPAG5, SPATS2L, SPC24, SPC25, SPRY4, ST8SIA5, STIM2, STRIP2, TBC1D1, TCF19, THY1, TIMELESS, TLCD1, TMEM106C, TMEM178A,
TMT1A, TMT1B, TNFRSF21, TNS3, TOP2A, TPI1, TPX2, TRAF4, TRIP13, TUBA1A, TUBA1B, TUBA1C, TUBB, TUBG1, TYMS, UBE2T, UHRF1, UNC5D, UNG, VCAN, WDR76, WSCD1, ZMAT4, ZNF367, ZWINT

Gene set: Kdm1A Induce Unfolded Upr GSE84603 1
Study: GSE84603
